Silenced gene: C1orf131
Species: Homo sapiens
Database: CM4AI KOLF21J CRISPRi Gene Perturbation Atlas, Harmonizome

Up-regulated genes (118):
- ABCG4 (ATP binding cassette subfamily G member 4)
- ACTG1 (actin gamma 1)
- ADAM12 (ADAM metallopeptidase domain 12)
- ADGRG2 (adhesion G protein-coupled receptor G2)
- ANGPT2 (angiopoietin 2)
- ANKRD36 (ankyrin repeat domain 36)
- ARHGAP29 (Rho GTPase activating protein 29)
- AS3MT (arsenite methyltransferase)
- AZIN1 (antizyme inhibitor 1)
- BAIAP2 (BAR/IMD domain containing adaptor protein 2)
- BBOX1 (gamma-butyrobetaine hydroxylase 1)
- BHLHE41 (basic helix-loop-helix family member e41)
- BSDC1 (BSD domain containing 1)
- CCDC141 (coiled-coil domain containing 141)
- CCDC148 (coiled-coil domain containing 148)
- CCDC32 (coiled-coil domain containing 32)
- CDC23 (cell division cycle 23)
- CDK11A (cyclin dependent kinase 11A)
- CEP57L1 (centrosomal protein 57 like 1)
- CEP85L (centrosomal protein 85L)
- CGNL1 (cingulin like 1)
- CHRNA3 (cholinergic receptor nicotinic alpha 3 subunit)
- CNTNAP5 (contactin associated protein family member 5)
- CREB3L1 (cAMP responsive element binding protein 3 like 1)
- CSNK1D (casein kinase 1 delta)
- DTX4 (deltex E3 ubiquitin ligase 4)
- EFNB3 (ephrin B3)
- EIF5A2 (eukaryotic translation initiation factor 5A2)
- ELL (elongation factor for RNA polymerase II)
- ELMO2 (engulfment and cell motility 2)
- FAM13A (family with sequence similarity 13 member A)
- FAM53A (family with sequence similarity 53 member A)
- FBXL16 (F-box and leucine rich repeat protein 16)
- FBXW2 (F-box and WD repeat domain containing 2)
- FCHO2 (FCH and mu domain containing endocytic adaptor 2)
- FDXACB1 (ferredoxin-fold anticodon binding domain containing 1)
- FGF14 (fibroblast growth factor 14)
- GAL (galanin and GMAP prepropeptide)
- GCNT1 (glucosaminyl (N-acetyl) transferase 1)
- GIGYF1 (GRB10 interacting GYF protein 1)
- GLT8D1 (glycosyltransferase 8 domain containing 1)
- GPBP1 (GC-rich promoter binding protein 1)
- H6PD (hexose-6-phosphate dehydrogenase/glucose 1-dehydrogenase)
- HERC1 (HECT and RLD domain containing E3 ubiquitin protein ligase family member 1)
- HSD17B8 (hydroxysteroid 17-beta dehydrogenase 8)
- IREB2 (iron responsive element binding protein 2)
- IRX2 (iroquois homeobox 2)
- KDM3B (lysine demethylase 3B)
- KLHL15 (kelch like family member 15)
- KRI1 (KRI1 homolog)
- KRTDAP (keratinocyte differentiation associated protein)
- LRRC57 (leucine rich repeat containing 57)
- LYRM1 (LYR motif containing 1)
- LZTS1 (leucine zipper tumor suppressor 1)
- MEDAG (mesenteric estrogen dependent adipogenesis)
- METTL21A (methyltransferase 21A, HSPA lysine)
- MON1A (MON1 vesicular trafficking associated A)
- MROH1 (maestro heat like repeat family member 1)
- MRPL41 (mitochondrial ribosomal protein L41)
- MX1 (MX dynamin like GTPase 1)
- MXRA7 (matrix remodeling associated 7)
- NEB (nebulin)
- NRL (neural retina leucine zipper)
- NUDT10 (nudix hydrolase 10)
- OCLN (occludin)
- OTUD3 (OTU deubiquitinase 3)
- P2RX5 (purinergic receptor P2X 5)
- PHGDH (phosphoglycerate dehydrogenase)
- PIP4K2C (phosphatidylinositol-5-phosphate 4-kinase type 2 gamma)
- PLEKHM3 (pleckstrin homology domain containing M3)
- POFUT1 (protein O-fucosyltransferase 1)
- PRDM10 (PR/SET domain 10)
- PRKAR1B (protein kinase cAMP-dependent type I regulatory subunit beta)
- RNF128 (ring finger protein 128)
- RUMY1 (regulator of UNG2 and MKLN1 interacting yippee protein 1)
- RUMY2 (RUMY family member 2)
- SDR39U1 (short chain dehydrogenase/reductase family 39U member 1)
- SEMA4A (semaphorin 4A)
- SH2D4A (SH2 domain containing 4A)
- SHPRH (SNF2 histone linker PHD RING helicase)
- SLC10A3 (solute carrier family 10 member 3)
- SLC25A28 (solute carrier family 25 member 28)
- SNED1 (sushi, nidogen and EGF like domains 1)
- SNX11 (sorting nexin 11)
- SNX30 (sorting nexin family member 30)
- SOCS2 (suppressor of cytokine signaling 2)
- SPAG1 (sperm associated antigen 1)
- SRRM4 (serine/arginine repetitive matrix 4)
- ST3GAL3 (ST3 beta-galactoside alpha-2,3-sialyltransferase 3)
- STARD7 (StAR related lipid transfer domain containing 7)
- STAT6 (signal transducer and activator of transcription 6)
- STRIP2 (striatin interacting protein 2)
- TAC3 (tachykinin precursor 3)
- THRA (thyroid hormone receptor alpha)
- TLL2 (tolloid like 2)
- TMEM131L (transmembrane 131 like)
- TMEM231 (transmembrane protein 231)
- TNFRSF10B (TNF receptor superfamily member 10b)
- TRMT2A (tRNA methyltransferase 2A)
- TRPA1 (transient receptor potential cation channel subfamily A member 1)
- TSTD2 (thiosulfate sulfurtransferase like domain containing 2)
- TTPAL (alpha tocopherol transfer protein like)
- UBR4 (ubiquitin protein ligase E3 component n-recognin 4)
- UPK3BL1 (uroplakin 3B like 1)
- USH2A (usherin)
- VCP (valosin containing protein)
- WARS2 (tryptophanyl tRNA synthetase 2, mitochondrial)
- WDR13 (WD repeat domain 13)
- WWC3 (WWC family member 3)
- XPO1 (exportin 1)
- ZER1 (zyg-11 related cell cycle regulator)
- ZNF182 (zinc finger protein 182)
- ZNF282 (zinc finger protein 282)
- ZNF488 (zinc finger protein 488)
- ZNF607 (zinc finger protein 607)
- ZNF667 (zinc finger protein 667)
- ZNF883 (zinc finger protein 883)
- ZSCAN23 (zinc finger and SCAN domain containing 23)
